# CRCGN008_HEPG2_24H:G12

Organism: Homo sapiens
Source: Harmonizome dataset Carcinogenome Chemical Perturbation Carcinogenicity Signatures
Set type: small molecule perturbation
Association: gene-small molecule perturbation associations by differential expression of gene following small molecule perturbation
Measurement: gene expression by L1000 assay

methoxychlor 1.25 um perturbation at 24 h in HEPG2 (Carcinogenome)

Increased expression (54):
- PPP1R13B (protein phosphatase 1 regulatory subunit 13B)
- ST3GAL5 (ST3 beta-galactoside alpha-2,3-sialyltransferase 5)
- NUDT9 (nudix hydrolase 9)
- CHMP6 (charged multivesicular body protein 6)
- PPARG (peroxisome proliferator activated receptor gamma)
- BACE2 (beta-secretase 2)
- STK10 (serine/threonine kinase 10)
- LYN (LYN proto-oncogene, Src family tyrosine kinase)
- CIAO3 (cytosolic iron-sulfur assembly component 3)
- ABCC5 (ATP binding cassette subfamily C member 5)
- GPER1 (G protein-coupled estrogen receptor 1)
- MAP3K4 (mitogen-activated protein kinase kinase kinase 4)
- CEP57 (centrosomal protein 57)
- CASP2 (caspase 2)
- CDCA4 (cell division cycle associated 4)
- LPAR2 (lysophosphatidic acid receptor 2)
- GSTZ1 (glutathione S-transferase zeta 1)
- IKBKE (inhibitor of nuclear factor kappa B kinase subunit epsilon)
- GRWD1 (glutamate rich WD repeat containing 1)
- KIF20A (kinesin family member 20A)
- GZMH (granzyme H)
- FCGR3B (Fc gamma receptor IIIb)
- MMS19 (MMS19 cytosolic iron-sulfur assembly component)
- XRCC3 (X-ray repair cross complementing 3)
- WNT6 (Wnt family member 6)
- PDE6G (phosphodiesterase 6G)
- SORBS3 (sorbin and SH3 domain containing 3)
- APBB2 (amyloid beta precursor protein binding family B member 2)
- UPK2 (uroplakin 2)
- MTERF3 (mitochondrial transcription termination factor 3)
- AMHR2 (anti-Mullerian hormone receptor type 2)
- TESC (tescalcin)
- HOOK2 (hook microtubule tethering protein 2)
- KREMEN2 (kringle containing transmembrane protein 2)
- WDR25 (WD repeat domain 25)
- SYNGR3 (synaptogyrin 3)
- TMEM121 (transmembrane protein 121)
- CETP (cholesteryl ester transfer protein)
- TP53 (tumor protein p53)
- PEAK1 (pseudopodium enriched atypical kinase 1)
- SYT17 (synaptotagmin 17)
- BTK (Bruton tyrosine kinase)
- TBP (TATA-box binding protein)
- SLC35C1 (solute carrier family 35 member C1)
- QSER1 (glutamine and serine rich 1)
- WDTC1 (WD and tetratricopeptide repeats 1)
- FIS1 (fission, mitochondrial 1)
- RXRG (retinoid X receptor gamma)
- LOC124905743 (low affinity immunoglobulin gamma Fc region receptor III-B)
- N4BP3 (NEDD4 binding protein 3)
- GRIN2D (glutamate ionotropic receptor NMDA type subunit 2D)
- TRPV4 (transient receptor potential cation channel subfamily V member 4)
- VSIG4 (V-set and immunoglobulin domain containing 4)
- ZFPM1 (zinc finger protein, FOG family member 1)

Decreased expression (33):
- CD320 (CD320 molecule)
- HMG20B (high mobility group 20B)
- ST6GALNAC2 (ST6 N-acetylgalactosaminide alpha-2,6-sialyltransferase 2)
- DHRS7 (dehydrogenase/reductase 7)
- SLC7A5 (solute carrier family 7 member 5)
- ZMIZ1 (zinc finger MIZ-type containing 1)
- IARS2 (isoleucyl-tRNA synthetase 2, mitochondrial)
- TRIB3 (tribbles pseudokinase 3)
- CDC20 (cell division cycle 20)
- HERPUD1 (homocysteine inducible ER protein with ubiquitin like domain 1)
- FASTKD5 (FASTK mitochondrial RNA regulator 5)
- NRIP1 (nuclear receptor interacting protein 1)
- ALDH1A1 (aldehyde dehydrogenase 1 family member A1)
- CCNB1 (cyclin B1)
- HLA-DMA (major histocompatibility complex, class II, DM alpha)
- CCNB2 (cyclin B2)
- FGFR4 (fibroblast growth factor receptor 4)
- PRPF4 (pre-mRNA splicing tri-snRNP complex factor PRPF4)
- LSM5 (LSM5 homolog, U6 small nuclear RNA and mRNA degradation associated)
- WASHC4 (WASH complex subunit 4)
- CHIC2 (cysteine rich hydrophobic domain 2)
- ZW10 (zw10 kinetochore protein)
- TXNDC9 (thioredoxin domain containing 9)
- OXA1L (OXA1L mitochondrial inner membrane insertase)
- GGCT (gamma-glutamylcyclotransferase)
- COPS7A (COP9 signalosome subunit 7A)
- SCGB1D2 (secretoglobin family 1D member 2)
- COL4A5 (collagen type IV alpha 5 chain)
- MOB3B (MOB kinase activator 3B)
- DAZAP1 (DAZ associated protein 1)
- ADCY7 (adenylate cyclase 7)
- TTBK2 (tau tubulin kinase 2)
- HNRNPH2 (heterogeneous nuclear ribonucleoprotein H2)
